Gene set: CPC006 H1299 6H-cot-10b-44.4000015259
Species: Homo sapiens
Database: Enrichr library LINCS L1000 Chem Pert
Set type: genes differentially expressed after treatment with a drug or compound
Resource: https://clue.io/

Up-regulated or higher (79):
ADH5, ALDH18A1, AP1S1, ARID5B, ASGR2, ASPH, ATP5F1D, ATXN10, BCL6, BEX4, BTF3P11, C2CD5, CASP1, CBLL1, CCL25, CCND2, CDH3, CENPS, CEP76, CLTA, COLGALT2, CYP2W1, CYP51A1, DUSP26, EDA,
EPOR, ESD, EXT1, FAIM, FAXDC2, FGF14, FPGS, GRID2, GRM4, HUS1, ICOS, IFT81, IGHM, IL22RA1, IPO7, ITGB4, ITIH4, JUN, KCND2, KCTD14, LAP3, MNAT1, MRPL58, NALF2, NCK1,
NEU2, NPHP4, NPTN, PAX4, PLCE1, PLXDC1, PLXNA1, POP5, PRKCI, PSMB5, PTPN6, RBMS1, RFPL2, RFX1, SLC27A3, SLC29A1, SLC3A2, SOD2, SPPL2B, SQLE, SRC, SSTR3, TCF12, TGM3, TM4SF1,
TMEM177, TRPM3, VCAN, ZWILCH

Down-regulated or lower (75):
CAB39, CCR9, CDC42, CA5BP1, SMNDC1, HBB, NPM1, FAM149B1, TLCD3A, ASB1, EML3, RRAGA, TRAPPC3, BET1, ARHGAP25, LYRM1, ANKRD27, SNTB2, CA4, BSPRY, ABCA5, PMP22, HEMK1, NPBWR2, BEND5,
CACNB1, PHGDH, IKBKB, CLDN11, EGFR, PGRMC1, JADE2, KAT7, DICER1, AP3S2, FCER1G, SEC61A2, MTERF3, CENPC, NREP, HSPH1, HIKESHI, ARHGAP33, FCAR, CAPRIN1, ZNF586, H2BC8, AMPD1, FNDC3A, CTTN,
MELK, FUBP1, DNTTIP2, FGA, AASS, MAU2, IGHM, CUX2, AFM, DCPS, B3GALT1, IPO13, ADCK2, PRY, HDAC6, VPS26C, HERC6, TERF2IP, ASGR1, PCM1, RECK, HFE, ACAA1, TUBB6, OXCT1
